# CRCGN010_HEPG2_24H:L15

Organism: Homo sapiens
Source: Harmonizome dataset Carcinogenome Chemical Perturbation Carcinogenicity Signatures
Set type: small molecule perturbation
Association: gene-small molecule perturbation associations by differential expression of gene following small molecule perturbation
Measurement: gene expression by L1000 assay

iq 9.6 um perturbation at 24 h in HEPG2 (Carcinogenome)

Increased expression (82):
- CLPX (caseinolytic mitochondrial matrix peptidase chaperone subunit X)
- PPARG (peroxisome proliferator activated receptor gamma)
- MAP7 (microtubule associated protein 7)
- ATP11B (ATPase phospholipid transporting 11B (putative))
- UBQLN2 (ubiquilin 2)
- ABCC5 (ATP binding cassette subfamily C member 5)
- MEF2C (myocyte enhancer factor 2C)
- ABHD6 (abhydrolase domain containing 6, acylglycerol lipase)
- CGRRF1 (cell growth regulator with ring finger domain 1)
- CARMIL1 (capping protein regulator and myosin 1 linker 1)
- EPHB2 (EPH receptor B2)
- TICAM1 (TIR domain containing adaptor molecule 1)
- CHMP6 (charged multivesicular body protein 6)
- RPL39L (ribosomal protein L39 like)
- NSDHL (NAD(P) dependent 3-beta-hydroxysteroid dehydrogenase NSDHL)
- KIF5C (kinesin family member 5C)
- KCNK1 (potassium two pore domain channel subfamily K member 1)
- DYNLT3 (dynein light chain Tctex-type 3)
- NPDC1 (neural proliferation, differentiation and control 1)
- DENND2D (DENN domain containing 2D)
- BPHL (biphenyl hydrolase like)
- WDR7 (WD repeat domain 7)
- KDM5A (lysine demethylase 5A)
- PRKCH (protein kinase C eta)
- CYB561 (cytochrome b561)
- LPAR2 (lysophosphatidic acid receptor 2)
- ETS1 (ETS proto-oncogene 1, transcription factor)
- FAM120C (family with sequence similarity 120 member C)
- GHR (growth hormone receptor)
- MBNL1 (muscleblind like splicing regulator 1)
- CEP57 (centrosomal protein 57)
- TMEM47 (transmembrane protein 47)
- DDX42 (DEAD-box helicase 42)
- LOC122526780 (uncharacterized LOC122526780)
- VGLL4 (vestigial like family member 4)
- TMEM94 (transmembrane protein 94)
- NOL11 (nucleolar protein 11)
- GLB1L2 (galactosidase beta 1 like 2)
- GABPA (GA binding protein transcription factor subunit alpha)
- SEC14L4 (SEC14 like lipid binding 4)
- ELAC2 (elaC ribonuclease Z 2)
- IKZF1 (IKAROS family zinc finger 1)
- PACSIN3 (protein kinase C and casein kinase substrate in neurons 3)
- RAB21 (RAB21, member RAS oncogene family)
- TNFRSF6B (TNF receptor superfamily member 6b)
- CA5A (carbonic anhydrase 5A)
- NT5M (5',3'-nucleotidase, mitochondrial)
- ADAP1 (ArfGAP with dual PH domains 1)
- PGAP4 (post-GPI attachment to proteins GalNAc transferase 4)
- KBTBD11 (kelch repeat and BTB domain containing 11)
- CDX1 (caudal type homeobox 1)
- NKX2-8 (NK2 homeobox 8)
- GTF2F2 (general transcription factor IIF subunit 2)
- VSX1 (visual system homeobox 1)
- AIRIM (AFG2 interacting ribosome maturation factor)
- MTMR4 (myotubularin related protein 4)
- CLDN11 (claudin 11)
- CCL24 (C-C motif chemokine ligand 24)
- SAFB (scaffold attachment factor B)
- CDC42BPB (CDC42 binding protein kinase beta)
- COMMD8 (COMM domain containing 8)
- YEATS4 (YEATS domain containing 4)
- HHLA2 (HHLA2 member of B7 family)
- ATOH1 (atonal bHLH transcription factor 1)
- PLD2 (phospholipase D2)
- HAUS6 (HAUS augmin like complex subunit 6)
- TUBB6 (tubulin beta 6 class V)
- SLC33A1 (solute carrier family 33 member 1)
- NRXN2 (neurexin 2)
- HTR5A (5-hydroxytryptamine receptor 5A)
- SERPINB6 (serpin family B member 6)
- RNF146 (ring finger protein 146)
- PDK4 (pyruvate dehydrogenase kinase 4)
- SLC25A38 (solute carrier family 25 member 38)
- ECT2 (epithelial cell transforming 2)
- KRR1 (KRR1 small subunit processome component)
- RRAGC (Ras related GTP binding C)
- GBA3 (glucosylceramidase beta 3 (gene/pseudogene))
- CCL15 (C-C motif chemokine ligand 15)
- PPFIA2 (PPFI scaffold protein A2)
- PCCA (propionyl-CoA carboxylase subunit alpha)
- MYL5 (myosin light chain 5)

Decreased expression (72):
ZMIZ1 GNAS MRPS16 ST6GALNAC2 HSD17B11 LDHD POLR2I PCNA ZW10 NT5DC2 PCCB TARBP1 GOLT1B MRPS2 CDKN1B HERPUD1 KDM3A LYPLA1 MAPK13 CHMP4B PEG10 PSMD8 UBE3C YME1L1 ZNF586
DNAJA3 TLE1 ICAM3 TES NR2F6 COX6B1 MAP4K4 NDUFB6 FGG TMEM147 LAGE3 CIRBP ERBB2 CIAPIN1 TCTN1 ERCC1 DDX3Y PECR LDHA NDUFS7 TM9SF4 CTNND1 TIMM10B DGAT1 SMCHD1
YTHDF1 NDUFB4 APBB3 NDUFB3 PDGFRB STX5 CALU CSAD PDE8B NANOS3 CAPNS1 UQCRFS1 YIF1A ELOVL2 TRMT2B PRKRA PIGT NHP2 PLBD1 NDST2 TMEM123 ADI1
